Cultures Neonatal Cardiomyocytes Gapmers GSE143929 1
Mus musculus, Enrichr library RNAseq Automatic GEO Signatures Mouse

Study: GSE143929
Set type: genes differentially expressed between conditions of a GEO RNA-seq study

Up-regulated or higher (250):
Abcd3, Abhd3, Acaa2, Acap2, Aco1, Acsl3, Adamts3, Adh7, Agtr1a, Akap1, Aldh3a2, Amacr, Amy1, Ankrd17, Apmap, App, Arid4b, BB114814, Brd9, C2cd5, Calr3, Castor2, Cbr4, Cd1d1, Cdadc1,
Cdc27, Cdkl3, Cend1, Cfh, Chkb, Cpt1b, Cpxm1, Crat, Csad, Csf1r, Ctnnb1, Ctsf, Cyb5a, Cyb5r4, Cyp51, Czib, D830030K20Rik, Dars2, Dcaf4, Dctd, Dctn4, Ddx50, Dennd2b, Dgat1, Dgat2,
Dglucy, Dhx15, Dipk1b, Dlat, Dmac2, Dync2i1, Edrf1, Efnb3, Eif3h, Elp4, Emc1, Emc2, Eml1, Ephx1, Eprs1, Erbb2, Ero1b, Fam216a, Fam3c, Farp2, Fbxo38, Fcgrt, Fech, Filip1, Fxn,
G3bp1, Gcsh, Gdi2, Gdpd1, Gfm1, Glo1, Gm10409, Gm16434, Gm2897, Gm3020, Gm3411, Gm3636, Gm6676, Gm7972, Gnb1l, Gpcpd1, Gpd1l, Gpm6a, Grb10, Grb14, Gripap1, Gsta1, Gsta2, Gstm1, Gsto1,
Gtf2e2, H2-Eb1, Hacd1, Herpud1, Hibadh, Hnrnpa2b1, Hsd3b1, Htatip2, Idh1, Ids, Ifitm10, Ift81, Igfbp6, Kcnh2, Kcnj3, Klhl12, Lama4, Lamtor3l, Ldb3, Lias, Lrp13, Lrrc14b, Ltc4s, Mapk8ip3, Mest,
Mgst1, Mlip, Mlxipl, Mmaa, Mmp11, Mospd1, Mpv17l2, Mrpl34, Mrpl53, Mrps6, Msrb2, Mt1, Mt2, Mtx2, Myh7b, Myo18b, Myom2, Myzap, N4bp2l1, Naa35, Ndrg2, Nhej1, Nptn, Oplah, Osbpl1a,
Osgin1, Pacs1, Parg, Pck2, Pcyt1a, Pdss1, Pex7, Pip4p2, Plin5, Pnkd, Pnpla3, Ppp1r3c, Ppp2r3a, Prdx6, Prepl, Prps2, Pus7, Rab3gap2, Rabep1, Rabgap1l, Rad1, Ranbp17, Rasl11a, Rbm39, Rbmx,
Rcbtb2, Rdh14, Repin1, Ric8b, Rlig1, Rnf123, Rnf34, Rsbn1l, Rtcb, Sbk1, Scd1, Sdcbp, Sephs2, Sesn1, Sh3bp4, Slc25a22, Slc25a37, Slc25a40, Slc25a42, Slc25a47, Slc31a1, Slc35f5, Slc37a4, Slc39a13, Slc39a14,
Slc40a1, Slc41a3, Slc4a3, Slc9a6, Smg7, Smim14, Sord, Srsf6, Ss18, Ssu72, Stam, Stam2, Stat5b, Stau2, Syt13, Tada1, Tada2a, Tax1bp1, Tcap, Timmdc1, Tlcd1, Tmem108, Tmem151a, Tmem59, Tpgs2,
Trappc9, Trib3, Tspan12, Ube2j1, Ube2w, Ucp3, Ufl1, Uggt1, Usp13, Usp33, Usp4, Vldlr, Vps13b, Vps37a, Wdr11, Wdr35, Wdr47, Wipf2, Xpo5, Zfand1, Zfp148, Zfp346, Zfp641, Zfyve9, Zmynd8

Down-regulated or lower (250):
Aaas Abcg2 Acsl5 Adam22 Adar Adk Aen Afap1 Agfg2 Aldh4a1 Alkbh8 Alpk3 Amotl1 Anapc16 Ankmy2 Ankrd10 Ano10 Ap5s1 Aplp2 Arcn1 Arfgap3 Arpc2 Arrdc1 Arrdc4 Asb4
Ascc2 Atg3 Atp13a1 Atp5pb Atpsckmt Brms1l Cacnb2 Capn6 Carhsp1 Ccdc134 Ccdc191 Ccs Cd274 Cd44 Cd55 Cdh3 Cdkn2b Cfap298 Cfdp1 Cgnl1 Chchd3 Chmp1b2 Chmp5 Chrm2 Clic4
Clpb Clu Cmpk2 Commd10 Comt Cpped1 Cpq Cpsf1 Cpt1a Crppa Csde1 Ctc1 Cul1 Cul2 Cwf19l2 Cxcl12 Cyria Daam1 Desi1 Dnaaf9 Dtna Eea1 Egr1 Eme2 Entpd4
Entpd4b Epha4 Epn2 Eps15l1 Exoc6b Exoc7 Eya3 F830016B08Rik Faap20 Fam114a2 Fbh1 Fhip1a Fnbp1 Focad Foxj3 Fubp3 Gab1 Gab2 Gak Gapvd1 Gbp2 Gbp4 Gbp7 Gbp9 Ghr
Gm12185 Gm12250 Gm4841 Gnai2 Golga4 Gorasp1 Gpx8 Grina Grk5 Gtpbp1 H2-M3 H2-T22 H2-T24 Herc4 Ifih1 Ifit2 Ifit3 Ifit3b Igtp Iigp1 Il18bp Inpp1 Insig2 Irf1 Irx4
Isg20 Jak1 Kalrn Kansl3 Kat2a Kcnj5 Leng1 Lrrc2 Lrrfip2 Map3k12 Mbnl2 Mboat2 Mfsd11 Mia3 Mob2 Mtbp Mx2 Nacc2 Ndel1 Ndrg3 Nedd4 Nf2 Nfkb2 Nisch Noc3l
Nop58 Nras Nudcd1 Nudt6 Nvl Ogt Ola1 Opa1 Parp14 Parp9 Pdgfc Pes1 Pex19 Pgs1 Phka2 Phlda1 Pnpla6 Pnpt1 Polr1a Prpf19 Psd3 Psmc1 Psmd4 Ptprk Pum1
Rab3gap1 Rai14 Raph1 Rasgef1b Rhbdd2 Rictor Rigi Rsad2 Rspry1 Rxylt1 Sar1b Sec24b Senp7 Slc19a2 Slc23a2 Slc30a6 Slc72a1 Slc8a1 Slc9a8 Slx9 Smad2 Smarca4 Snap23 Snapc1 Sorbs2
Spats2l Spg21 Sptlc2 Add1 Srpk1 Ssbp2 Ssr4 Stat2 Stradb Strn Stxbp3 Sun1 Tap1 Tasp1 Tbck Tdrd3 Tle6 Tlr2 Tmbim1 Tmem132a Togaram1 Tor1aip1 Tor3a Trim12a Trim54
Trub2 Tspan4 Ttll4 Ttll5 Tubgcp6 Txlng Tyw1 Unc13c Usp19 Usp48 Vps26b Vps33a Vps35l Vps41 Vps8 Vti1a Washc2 Wdr1 Xpnpep1 Zc3hav1 Zcchc8 Zfand6 Zfp277 Zfp82 Zmat1
